Organism: Homo sapiens
Source: Harmonizome dataset Tahoe Therapeutics Tahoe 100M Perturbation Atlas
Set type: drug perturbation
Association: gene-drug perturbation associations by differential expression of gene following drug perturbation
Measurement: gene expression by RNA-seq

Increased expression (100):
- ACTG1 (actin gamma 1)
- HSP90AA1 (heat shock protein 90 alpha family class A member 1)
- SIPA1L3 (signal induced proliferation associated 1 like 3)
- AGAP1 (ArfGAP with GTPase domain, ankyrin repeat and PH domain 1)
- RAD51B (RAD51 paralog B)
- GAPDH (glyceraldehyde-3-phosphate dehydrogenase)
- LAMB3 (laminin subunit beta 3)
- PSD3 (pleckstrin and Sec7 domain containing 3)
- NDRG1 (N-myc downstream regulated 1)
- CD44 (CD44 molecule (IN blood group))
- UBE2E2 (ubiquitin conjugating enzyme E2 E2)
- ASPH (aspartate beta-hydroxylase)
- RUNX1 (RUNX family transcription factor 1)
- TPT1 (tumor protein, translationally-controlled 1)
- GBE1 (1,4-alpha-glucan branching enzyme 1)
- ITGA3 (integrin subunit alpha 3)
- ANXA2 (annexin A2)
- IMMP2L (inner mitochondrial membrane peptidase subunit 2)
- EGFR (epidermal growth factor receptor)
- GPRC5A (G protein-coupled receptor class C group 5 member A)
- TMSB10 (thymosin beta 10)
- HMGA2 (high mobility group AT-hook 2)
- FNDC3B (fibronectin type III domain containing 3B)
- ATXN1 (ataxin 1)
- LAMA4 (laminin subunit alpha 4)
- LPP (LIM domain containing preferred translocation partner in lipoma)
- FLNB (filamin B)
- PCSK5 (proprotein convertase subtilisin/kexin type 5)
- GNB1 (G protein subunit beta 1)
- TPM4 (tropomyosin 4)
- SQSTM1 (sequestosome 1)
- SMAD3 (SMAD family member 3)
- HMGA1 (high mobility group AT-hook 1)
- SH3KBP1 (SH3 domain containing kinase binding protein 1)
- RPL35A (ribosomal protein L35a)
- DLC1 (DLC1 Rho GTPase activating protein)
- LRRFIP1 (LRR binding FLII interacting protein 1)
- RPS8 (ribosomal protein S8)
- MYO1E (myosin IE)
- MT2A (metallothionein 2A)
- ZFHX3 (zinc finger homeobox 3)
- FHIT (fragile histidine triad diadenosine triphosphatase)
- CREB5 (cAMP responsive element binding protein 5)
- ZSWIM6 (zinc finger SWIM-type containing 6)
- CAPN2 (calpain 2)
- INTS6 (integrator complex subunit 6)
- ALCAM (activated leukocyte cell adhesion molecule)
- ANKRD11 (ankyrin repeat domain 11)
- SHANK2 (SH3 and multiple ankyrin repeat domains 2)
- RBMS3 (RNA binding motif single stranded interacting protein 3)
- ACTN4 (actinin alpha 4)
- TANC2 (tetratricopeptide repeat, ankyrin repeat and coiled-coil containing 2)
- NEDD4L (NEDD4 like E3 ubiquitin protein ligase)
- TRIO (trio Rho guanine nucleotide exchange factor)
- ABTB2 (ankyrin repeat and BTB domain containing 2)
- PTMA (prothymosin alpha)
- IARS1 (isoleucyl-tRNA synthetase 1)
- EXT1 (exostosin glycosyltransferase 1)
- TTC3 (tetratricopeptide repeat domain 3)
- TEAD1 (TEA domain transcription factor 1)
- SEPTIN9 (septin 9)
- LAMC2 (laminin subunit gamma 2)
- RPL37A (ribosomal protein L37a)
- TBC1D22A (TBC1 domain family member 22A)
- FLNA (filamin A)
- EEF2 (eukaryotic translation elongation factor 2)
- EGR1 (early growth response 1)
- RABGEF1 (RAB guanine nucleotide exchange factor 1)
- LINGO2 (leucine rich repeat and Ig domain containing 2)
- STC2 (stanniocalcin 2)
- ZNF638 (zinc finger protein 638)
- SVIL (supervillin)
- GNPDA1 (glucosamine-6-phosphate deaminase 1)
- ITPR3 (inositol 1,4,5-trisphosphate receptor type 3)
- CTBP2 (C-terminal binding protein 2)
- OSBPL10 (oxysterol binding protein like 10)
- TBC1D8 (TBC1 domain family member 8)
- ARIH1 (ariadne RBR E3 ubiquitin protein ligase 1)
- ERGIC1 (endoplasmic reticulum-golgi intermediate compartment 1)
- CHST15 (carbohydrate sulfotransferase 15)
- PAX8 (paired box 8)
- IGFBP3 (insulin like growth factor binding protein 3)
- WWOX (WW domain containing oxidoreductase)
- ZHX2 (zinc fingers and homeoboxes 2)
- HIVEP2 (HIVEP zinc finger 2)
- RPS6 (ribosomal protein S6)
- EHBP1 (EH domain binding protein 1)
- PATJ (PATJ crumbs cell polarity complex component)
- ITGA6 (integrin subunit alpha 6)
- RPL28 (ribosomal protein L28)
- ANXA1 (annexin A1)
- CMIP (c-Maf inducing protein)
- WWTR1 (WW domain containing transcription regulator 1)
- SMC4 (structural maintenance of chromosomes 4)
- H1-0 (H1.0 linker histone)
- PMEPA1 (prostate transmembrane protein, androgen induced 1)
- LIMCH1 (LIM and calponin homology domains 1)
- NABP1 (nucleic acid binding protein 1)
- VDAC1 (voltage dependent anion channel 1)
- DENND1A (DENN domain containing 1A)

Decreased expression (100):
- DCBLD2 (discoidin, CUB and LCCL domain containing 2)
- MATR3 (matrin 3)
- MYH9 (myosin heavy chain 9)
- GOLGA4 (golgin A4)
- TOP2A (DNA topoisomerase II alpha)
- MKI67 (marker of proliferation Ki-67)
- B2M (beta-2-microglobulin)
- NCKAP1 (NCK associated protein 1)
- NPM1 (nucleophosmin 1)
- TBL1XR1 (TBL1X/Y related 1)
- DSG2 (desmoglein 2)
- TOP2B (DNA topoisomerase II beta)
- EEF1A1 (eukaryotic translation elongation factor 1 alpha 1)
- HNRNPU (heterogeneous nuclear ribonucleoprotein U)
- RHEX (regulator of hemoglobinization and erythroid cell expansion)
- RNF145 (ring finger protein 145)
- LUC7L3 (LUC7 like 3 pre-mRNA splicing factor)
- APP (amyloid beta precursor protein)
- OGA (O-GlcNAcase)
- UBR5 (ubiquitin protein ligase E3 component n-recognin 5)
- CAMTA1 (calmodulin binding transcription activator 1)
- KDM3A (lysine demethylase 3A)
- CNBP (CCHC-type zinc finger nucleic acid binding protein)
- MAP3K2 (mitogen-activated protein kinase kinase kinase 2)
- ZNF292 (zinc finger protein 292)
- RPL19 (ribosomal protein L19)
- UBQLN1 (ubiquilin 1)
- RBM39 (RNA binding motif protein 39)
- PUM2 (pumilio RNA binding family member 2)
- WAC (WW domain containing adaptor with coiled-coil)
- ITGB1 (integrin subunit beta 1)
- KMT2E (lysine methyltransferase 2E (inactive))
- PTBP2 (polypyrimidine tract binding protein 2)
- DHX9 (DExH-box helicase 9)
- TM9SF3 (transmembrane 9 superfamily member 3)
- PDS5B (PDS5 cohesin associated factor B)
- UGCG (UDP-glucose ceramide glucosyltransferase)
- XPO1 (exportin 1)
- NCOR1 (nuclear receptor corepressor 1)
- ACTR3 (actin related protein 3)
- CLINT1 (clathrin interactor 1)
- ZNF148 (zinc finger protein 148)
- RPL32 (ribosomal protein L32)
- GMPS (guanosine monophosphate synthase)
- CLTC (clathrin heavy chain)
- NPEPPS (aminopeptidase puromycin sensitive)
- SYNE2 (spectrin repeat containing nuclear envelope protein 2)
- ARHGEF12 (Rho guanine nucleotide exchange factor 12)
- FAM168B (family with sequence similarity 168 member B)
- SMG1 (SMG1 nonsense mediated mRNA decay associated PI3K related kinase)
- ANKRD10 (ankyrin repeat domain 10)
- NRIP1 (nuclear receptor interacting protein 1)
- AFDN (afadin, adherens junction formation factor)
- LRRFIP2 (LRR binding FLII interacting protein 2)
- BRWD1 (bromodomain and WD repeat domain containing 1)
- USP3 (ubiquitin specific peptidase 3)
- LSM14A (LSM14A mRNA processing body assembly factor)
- H1-4 (H1.4 linker histone, cluster member)
- EIF4G2 (eukaryotic translation initiation factor 4 gamma 2)
- TMSB4X (thymosin beta 4 X-linked)
- FTL (ferritin light chain)
- ELF2 (E74 like ETS transcription factor 2)
- CKAP5 (cytoskeleton associated protein 5)
- AP2B1 (adaptor related protein complex 2 subunit beta 1)
- VPS13A (vacuolar protein sorting 13 homolog A)
- MACF1 (microtubule actin crosslinking factor 1)
- HLTF (helicase like transcription factor)
- RAB3GAP1 (RAB3 GTPase activating protein catalytic subunit 1)
- ACSL3 (acyl-CoA synthetase long chain family member 3)
- TLK1 (tousled like kinase 1)
- ARPP19 (cAMP regulated phosphoprotein 19)
- EIF4A2 (eukaryotic translation initiation factor 4A2)
- ITGB8 (integrin subunit beta 8)
- LCORL (ligand dependent nuclear receptor corepressor like)
- SETD2 (SET domain containing 2, histone lysine methyltransferase)
- TCERG1 (transcription elongation regulator 1)
- SCAF4 (SR-related CTD associated factor 4)
- GTF2I (general transcription factor IIi)
- CAPRIN1 (cell cycle associated protein 1)
- CALM2 (calmodulin 2)
- MIER1 (MIER1 transcriptional regulator)
- PPP1CB (protein phosphatase 1 catalytic subunit beta)
- ADAM9 (ADAM metallopeptidase domain 9)
- SEC14L1 (SEC14 like lipid binding 1)
- IPO7 (importin 7)
- RPL3 (ribosomal protein L3)
- FXR1 (FMR1 autosomal homolog 1)
- DDX5 (DEAD-box helicase 5)
- CCNL1 (cyclin L1)
- TFG (trafficking from ER to golgi regulator)
- U2SURP (U2 snRNP associated SURP domain containing)
- EWSR1 (EWS RNA binding protein 1)
- ATP11B (ATPase phospholipid transporting 11B (putative))
- ANKRD28 (ankyrin repeat domain 28)
- MINDY2 (MINDY lysine 48 deubiquitinase 2)
- CCNT2 (cyclin T2)
- UBA6 (ubiquitin like modifier activating enzyme 6)
- RYK (receptor like tyrosine kinase)
- DDX17 (DEAD-box helicase 17)
- USP9X (ubiquitin specific peptidase 9 X-linked)

Set: Cysteamine (hydrochloride)_HEC-1-A
Cysteamine (hydrochloride) perturbation in HEC-1-A cell line (Tahoe Therapeutics)
